Organism: Homo sapiens
Source: Enrichr library Gene Perturbations from GEO
Set type: genes differentially expressed after knockdown, knockout, mutation or overexpression of the named gene
Resource: http://www.ncbi.nlm.nih.gov/geo/

Up-regulated or higher (275):
AARS1, ACAT1, ACKR3, ACTG1, ADM2, AHCY, ALDH3A2, AMY1C, AMZ2, ANXA2P2, AP1S1, ARHGEF2, ARL6IP5, ASNS, ATF4, ATF5, ATP5F1E, ATP6V1A, ATRAID, BAMBI, BEX2, BEX3, BNIP3, BRI3, C12orf57,
C1QBP, CALM2, CAMK2N1, CAMLG, CBS, CBX4, CEBPB, CEBPG, CFAP68, CHLSN, CHPT1, CIRBP, CLDN7, CLIC1, COBLL1, COPA, COPB1, COQ5, COX4I1, COX5B, COX6C, COX7A2, COX7A2L, COXFA4, CPNE3,
CST3, CTNNA1, DANCR, DARS1, DAZAP2, DDC, DDIT3, DDIT4, DENND11, DNASE2, ECH1, EEF1G, EEF2, EIF1, EIF2S3, EIF3F, EIF4A2, EIF4B, EMC4, EPB41L4A-AS1, EPHX1, EPRS1, ERGIC3, ERP29, ETFDH,
F2R, FAU, FKBP11, FLJ43681, FOXA1, FTH1, FTH1P3, FTL, GAGE12E, GAGE12H, GAGE2B, GAGE5, GARS1, GDF15, GHITM, GNL3, GOT1, GPT2, GPX4, GUK1, H2AC19, H2AC25, H4C8, HAX1, HDDC2,
HIGD2A, HINT1, HINT2, HNRNPA1P33, HSPA9, IDH1, IFITM3, IMPDH2, IRF2BPL, ITM2B, JUND, KLHL42, KRTCAP2, LAIR1, LASP1, LMO4, LONP1, LRP10, LTA4H, MAL2, MAPK6, MARS1, MAT2A, MDH2, MOCOS,
MT1A, MT1F, MT1G, MT1X, MT2A, MTHFD2, MYL12B, NARS1, NBDY, NCAM2, NDUFA1, NDUFA3, NME1-NME2, NOP53, NPC2, NUPR1, ODC1, OGA, OSTC, PABPC1, PACSIN2, PARK7, PCBP2, PCCB, PCID2,
PCK2, PCNP, PFDN5, PGD, PHGDH, PPIAL4A, PPP2R2A, PRAC1, PRDX1, PRDX5, PRKD1, PRNP, PRUNE2, PSAP, PSAT1, QARS, RAB7A, RABGGTB, RACK1, RCN1, REXO2, RPAIN, RPL10A, RPL11, RPL12,
RPL13A, RPL13AP5, RPL15, RPL17, RPL21P28, RPL23, RPL27A, RPL3, RPL30, RPL32, RPL35A, RPL38, RPL39, RPL41, RPL5, RPL7A, RPL8, RPLP0, RPS13, RPS18, RPS19, RPS2, RPS20, RPS3A, RPS4X,
RPS8, RPS9, RPSA, RPSAP9, RSL24D1, S100P, SARS1, SDSL, SEC11A, SEC11C, SEC61B, SEL1L3, SELENBP1, SEMA6A, SERF2, SHMT2, SIAH1, SLC25A6, SLC31A1, SLC38A2, SLC3A2, SLC44A1, SLC7A1, SLC7A11, SLC9D1,
SMIM14, SNHG32, SNHG8, SOD1, SPINT2, SPIRE1, SQSTM1, SRP14, SRSF8, SRXN1, STC2, STEAP2, STT3A, SUCLG2, TALDO1, TARS1, TAX1BP1, THOC7, TKT, TMBIM4, TMBIM6, TMED10P1, TMEM123, TMEM125, TMEM14C,
TMEM179B, TMEM205, TMEM230, TMEM258, TMEM59, TMEM87A, TMSB10, TOR1AIP1, TP53INP1, TPT1, TRAM1, TRIB3, TRMT5, TSG101, TXNIP, TXNRD1, UBXN1, UQCRBP1, USO1, WARS1, XBP1, XPOT, YARS1, ZFAND5, ZNF419

Down-regulated or lower (325):
ABCF1, ACTB, AFG3L2, AKR1D1, AP2S1, APEH, APRT, ATAD2, ATP5F1A, ATP5F1B, ATP5PD, ATP5PF, ATP6V0E2, ATP6V1F, BCYRN1, BMS1P1, BOP1, BRIX1, BZW2, C11ORF48, C19orf48P, CCDC86, CCNA2, CCND1, CCND3,
CCT2, CCT8, CD81, CDC20, CDC37, CDC45, CDCA5, CDK1, CDK4, CDKN1A, CENPB, CENPN, CFL1, CHCHD4, CKB, CKLF, CKS2, CMBL, CMC2, COPS3, COX5A, COX8A, CSE1L, CTXN1, CYB5A,
CYB5B, CYC1, DBI, DCTPP1, DCXR, DDIAS, DDT, DDX39A, DEGS1, DHCR24, DHX15, DKC1, DNAJA1, DNAJC8, DNAJC9, DNMT1, DYNLL1, EBNA1BP2, EHF, EID2B, EIF3I, EIF4A1, EIF4A3, EMC7, ENO1,
ERAP2, EXOSC3, EXOSC9, FAM177A1, FARSB, FASN, FBL, FDFT1, FEN1, FKTN, FN3KRP, GABPB2, GAGE12I, GAPDH, GEMIN4, GGA1, GINS2, GJC1, GLO1, GLRX5, GNL2, GSPT1, GTPBP4, H2AX, H2AZ1,
H2BC12, H3-3A, H4C3, HES4, HES6, HMGCS1, HNRNPAB, HNRNPD, HNRNPM, HPRT1, HSP90AA1, HSP90AB1, HSPA1B, HSPA8, HSPB1, HSPH1, IL18, IMP3, IMP4, ITPK1-AS1, KCNH6, KIF22, KLK4, KPNB1, LDHA,
LDLR, LILRB3, LMNB2, LOC729603, LRRC26, LRRC74BNL, LSM1, LSM2, LSM4, MAP2K1, MCM2, MCM3, MCM4, MCM6, MCM7, MDH1, MELK, MPC2, MRPL17, MRPL18, MRPL32, MRPL36, MRPL37, MRPL41, MRPL50,
MRPS11, MRPS12, MRPS17, MRPS21, MSH3, MSH6, MTCH1, MYL6, NCLN, NDUFV2, NFIX, NFKBIA, NIFK, NKX3-1, NME1, NOP10, NOP56, NOP58, NUCLEOLIN, NUDC, NUP62, NUSAP1, OAZ1, ORC6, PA2G4,
PAQR4, PARP1, PCBP1, PCLAF, PCNA, PDCD7, PDE4C, PDXP, PEBP1, PFN1, PGAM1, PGRMC1, PHB1, PITX1, PNP, POLE3, POLR2H, POLR3K, POM121C, POTEF, PPA1, PPM1G, PPT1, PRC1, PRICKLE4,
PSMA4, PSMA5, PSMB1, PSMB5, PSMB6, PSMC1, PSMC2, PTBP1, PTRH2, PUF60, RAB5IF, RAD51AP1, RAN, RANBP1, RANGAP1, RASSF7, RFC4, RMI2, RN7SL1, ROCK2, RPA2, RPL13AP20, RPL18A, RPL24, RPL27,
RPL29, RPL31, RPL36, RPL4, RPL7L1, RPLP2, RPS10, RPS11, RPS15A, RPS24, RPS25, RPS26P11, RPS27A, RPS6, RPS7, RRM1, RRP36, RRP7BP, SAC3D1, SAT1, SCD, SDF2L1, SF3B4, SIVA1, SLBP,
SLC16A12, SLC25A5, SLC45A3, SLIRP, SNAR-A1, SNHG9, SNORA61, SNRPA1, SNRPB, SNRPD2, SNRPF, SNRPG, SRM, SRRM2, SRRT, SRSF1, SRSF2, SRSF9, SS18L2, STIP1, STK39, STRA13, SURF6, TBCA, TCAF1,
TDG, TFRC, THEM6, TIMM21, TIMM23, TK1, TMA7, TMEM106C, TMEM109, TMEM97, TMPRSS2, TMX2, TNPO2, TOMM40, TOMM5, TOMM6, TOMM7, TPI1, TRIP13, TUBA1A, TUBA1B, TUBA1C, TUBA4A, TUBB, TUBB4B,
TUBG1, TXNDC17, TYMS, UBA52, UBB, UBE2C, UBE2M, UBE2T, UQCC2, UQCRFS1, UQCRH, UQCRHL, UQCRQ, UTP4, VDAC1, VDAC3, XPNPEP3, XTBD1, YBX3, YWHAH, YWHAQ, ZMAT3, ZNF14, ZNF430, ZNF674

Gene set: OGT small molecule inhibition human GSE44624 sample 1838
Study: GSE44624
